# BRD-K01896723_2-morpholino-N-((5-nitro-1H-benzo[d]imidazol-2-yl)methyl)-9-(thiophen-3-yl)-9H-purin-6-amine_A375_6.0_h_10.0_um

Organism: Homo sapiens
Source: Harmonizome dataset LINCS L1000 CMAP Signatures of Differentially Expressed Genes for Small Molecules
Set type: small molecule perturbation
Association: gene-small molecule associations by differential expression of gene following small molecule perturbation
Measurement: gene expression by L1000 assay

Increased expression (68):
- 1060P11.3
- A2M (alpha-2-macroglobulin)
- ABAT (4-aminobutyrate aminotransferase)
- ADD3 (adducin 3)
- ADIRF (adipogenesis regulatory factor)
- BHLHE40 (basic helix-loop-helix family member e40)
- BTG2 (BTG anti-proliferation factor 2)
- C3 (complement C3)
- CALM1 (calmodulin 1)
- CASP7 (caspase 7)
- CCN2 (cellular communication network factor 2)
- CD36 (CD36 molecule (CD36 blood group))
- CELSR1 (cadherin EGF LAG seven-pass G-type receptor 1)
- CFB (complement factor B)
- CFH (complement factor H)
- CLU (clusterin)
- COXFA4L2 (cytochrome c oxidase hypoxia associated subunit FA4L2)
- CPA3 (carboxypeptidase A3)
- DEPP1 (DEPP autophagy regulator 1)
- DSP (desmoplakin)
- DUSP1 (dual specificity phosphatase 1)
- EGFL6 (EGF like domain multiple 6)
- EGR1 (early growth response 1)
- ENPP2 (ectonucleotide pyrophosphatase/phosphodiesterase 2)
- EPAS1 (endothelial PAS domain protein 1)
- FBXO11 (F-box protein 11)
- FGFR3 (fibroblast growth factor receptor 3)
- FLT1 (fms related receptor tyrosine kinase 1)
- G0S2 (G0/G1 switch 2)
- GADD45A (growth arrest and DNA damage inducible alpha)
- GPM6A (glycoprotein M6A)
- GPX3 (glutathione peroxidase 3)
- GSN (gelsolin)
- GSTA1 (glutathione S-transferase alpha 1)
- H1-2 (H1.2 linker histone, cluster member)
- HBB (hemoglobin subunit beta)
- HES1 (hes family bHLH transcription factor 1)
- IDH2 (isocitrate dehydrogenase (NADP(+)) 2)
- IER3 (immediate early response 3)
- IFT57 (intraflagellar transport 57)
- JUN (Jun proto-oncogene, AP-1 transcription factor subunit)
- JUNB (JunB proto-oncogene, AP-1 transcription factor subunit)
- KLF4 (KLF transcription factor 4)
- KRT19 (keratin 19)
- MAN1A1 (mannosidase alpha class 1A member 1)
- MYC (MYC proto-oncogene, bHLH transcription factor)
- NR2F1 (nuclear receptor subfamily 2 group F member 1)
- NR4A1 (nuclear receptor subfamily 4 group A member 1)
- NUPR1 (nuclear protein 1, transcriptional regulator)
- PCK1 (phosphoenolpyruvate carboxykinase 1)
- PCSK5 (proprotein convertase subtilisin/kexin type 5)
- PLAU (plasminogen activator, urokinase)
- RARRES2 (retinoic acid receptor responder 2)
- RBP1 (retinol binding protein 1)
- RGS5 (regulator of G protein signaling 5)
- S100A8 (S100 calcium binding protein A8)
- SCGB1A1 (secretoglobin family 1A member 1)
- SELENBP1 (selenium binding protein 1)
- SERPINA1 (serpin family A member 1)
- SERPING1 (serpin family G member 1)
- SERPINI1 (serpin family I member 1)
- SPARCL1 (SPARC like 1)
- STC1 (stanniocalcin 1)
- TNNT1 (troponin T1, slow skeletal type)
- TPSAB1 (tryptase alpha/beta 1)
- TSPAN13 (tetraspanin 13)
- VWF (von Willebrand factor)
- ZFP36 (ZFP36 zinc finger CCCH-type)

Decreased expression (102):
ABL1, ACBD3, ADNP, AP5M1, ATMIN, AURKA, BAG3, BASP1, BLCAP, CCNA2, CCNF, CD55, CD58, CDC25A, CDC25B, CDCA4, CDK7, CHERP, CIAPIN1, CTPS1, DBF4, DDX39A, DKK1, DNAJB1, DTL,
DUSP4, EED, EXOSC4, FASTKD5, FBXO28, FOSL1, GINS1, GNL3, GOLGA8A, GRWD1, HSPH1, IRS2, ISG20L2, JMJD6, KANK1, KEAP1, KHDC4, KRT7, KYNU, LIPT1, MAK16, METTL13, MGLL, MRPL15, MTF2,
NAA38, NMD3, NNMT, NOC3L, NOL11, NOP16, NOP2, NRIP1, NRN1, NUP62, NUP98, NXT1, PDGFA, PELO, PFKP, POP7, PPIF, PRPF4, PTRH2, PUM3, RFC3, RNF4, RNMT, RPP38, SACS,
SAP30, SCAF8, SERPINB2, SLC19A2, SLC7A11, SMG8, SS18L2, TAF9, TBP, TEFM, TFAP2C, TIMM17A, TIMM9, TIPARP, TMX4, TPM4, TRIP6, UMPS, USP1, UTP25, UTP3, WDR3, WDR6, WDR82, YTHDF1,
ZNF146, ZNF22
